Organism: Homo sapiens
Source: LncRNA2Target, expression changes after lncRNA knockdown or overexpression

Genes that go up (18):
- MACROD2-IT1 (MACROD2 intronic transcript 1)
- RPS12P5 (ribosomal protein S12 pseudogene 5)
- RN7SKP55 (RN7SK pseudogene 55)
- MIR148B (microRNA 148b)
- RNU5E-10P (RNA, U5E small nuclear 10, pseudogene)
- DNAAF11 (dynein axonemal assembly factor 11)
- YTHDF2P1 (YTH domain family member 2 pseudogene 1)
- RPS3AP24 (RPS3A pseudogene 24)
- RPL34P1 (ribosomal protein L34 pseudogene 1)
- ABRA (actin binding Rho activating protein)
- MANSC4 (MANSC domain containing 4)
- UBE2V2P3 (ubiquitin conjugating enzyme E2 V2 pseudogene 3)
- UGT1A6 (UDP glucuronosyltransferase family 1 member A6)
- B3GALNT1P1 (beta-1,3-N-acetylgalactosaminyltransferase 1 pseudogene 1)
- RPS27AP10 (RPS27A pseudogene 10)
- NPY (neuropeptide Y)
- DPPA2P3 (developmental pluripotency associated 2 pseudogene 3)
- CREB5 (cAMP responsive element binding protein 5)

Genes that go down (2):
- HOXC12 (homeobox C12)
- KCNF1 (potassium voltage-gated channel modifier subfamily F member 1)

Experiment: CAT14 experiment 230
